Plasmodium chabaudi_mouse_white blood cells (WBCs) from spleen_GDS2524_microbe:190
Mus musculus, Enrichr library Microbe Perturbations from GEO

Study: GDS2524
Set type: genes differentially expressed after infection
Resource: http://www.ncbi.nlm.nih.gov/geo/

Up-regulated or higher (324):
Rab5if, Arln, Hpf1, Pclaf, Abcb4, Acsl5, Ahsa1, Ahsp, Alad, Alas2, Aldh1a1, Anp32b, Aqp1, Asns, Atp5f1a, Atp5f1b, Atp5f1c, Atp5if1, Atp5mc1, Atp5mc3, Atp5me, Atp5mf, Atp5pb, Atp5pd, Atp5pf,
AW112010, B2m, Banf1, Bex3, Birc5, Blvrb, Iglv1, Bpgm, Bsg, Bud31, C1qbp, C1qtnf12, Calr, Camp, Ccl5, Ccna2, Ccnb1, Ccnb2, Ccnd3, Cct2, Cct5, Cct6a, Cct7, Cd24a, Cdc20,
Cdc6, Cdk1, Cdk2ap1, Cdk4, Cdr2, Cenpa, Chchd2, Chil3, Cks1b, Cks2, Cldn13, Cox4i1, Cox5a, Cox5b, Cox6a1, Cox6b1, Cox6c, Cox7a2, Coxfa4, Cpox, Creg1, Creld2, Ctse, Cyc1, Cycs,
Ddx39a, Dek, Dhrs11, Dnmt1, Dynll1, Eef1a1, Eif2s3x, Eif3b, Eif3d, Eif4a1, Eif4h, Eif5a, Erh, Ermap, Esd, Etfb, Ezh2, Fech, Fen1, Fth1, Gapdh, Gars1, Gata1, Gbp2, Gclm,
Gm13430, Gm16374, GM20253, GM6453, Gm6788, Gm8225, Gmnn, Got2, Gpx1, Gpx4, Gstm5, Gstp1, Gypa, Gzmb, H2az1, Hba-a2, Hbb-b1, Hebp1, Hemgn, Hint1, H2ac23, Hmbs, Hmgb1, Hmgb2, Hmgb3,
Hnrnpab, Hprt1, Hsp90aa1, Hsp90ab1, Hsp90b1, Hspa5, Hspa8, Hspd1, Hspe1, Ifi47, Ifitm3, Ifrd2, Ighg, Ighg1, Ighg2b, Ighg3, Ighm, Igkv12-46, Igkv4-72, Igkv8-30, Igkv9-120, Igtp, Iigp1, Impdh2, Isca1,
Isg20, Jchain, Kel, Klf1, Kpna2, Ldha, Lgals1, Lgals9, Lig1, LOC100503055, LOC100504949, LOC433053, Lsm3, Ltf, Ly6c1, Ly6a, Lyz2, Mad2l1, Manf, Mcm2, Mcm3, Mcm5, Mcm6, Mcm7, Mdh2,
Metap2, Mif, Mki67, Morf4l2, Mpp1, Mrto4, Mt2, Mthfd1, Naca, Ndufa1, Ndufb7, Ndufb8, Ndufb9, Ndufc2, Ndufv2, Nedd8, Ngp, Nhp2, Nme1, Nme2, Nop10, Npm1, Ca1, Ca2, Nudt21,
Nutf2, Oaz1, Oaz1-ps, Odc1, P4hb, Pabpc4, Paics, Pbk, Pcna, Pdcd5, Pdia3, Pebp1, Pgk1, Phb2, Phf10, Phf5a, Picalm, Pigq, Plac8, Pnp, Pnp2, Polr2l, Pomp, Ppa1, Ppia,
Ppib, Ppm1g, Prdx2, Prdx3, Psma2, Psma4, Psma5, Psma7, Psmb10, Psmb2, Psmb4, Psmb5, Psmb7, Psmb9, Psmc2, Psmc3, Psmd14, Psmd2, Ptma, Ran, Ranbp1, Rbbp7, Rexo2, Rhag, Rhd,
Rpa1, Rpl3, Rpl36al, Rpl7a, Rpn1, Rps2, Rps26, Rps27l, Rps5, Rrm1, Rrm2, Rsad2, Ruvbl2, S100a8, S100a9, Sdhb, Sec61g, Serpina3g, Slbp, Slc16a1, Slc25a37, Slc25a5, Slc4a1, Slpi, Smc2,
Snca, Snrpc, Snrpd2, Snrpe, Snu13, Spcs1, Srm, Ssrp1, Stard10, Stmn1, Sumo2, Syce2, Tal1, Tcp1, Tent5c, Tfrc, Tgtp1, Timm23, Tipin, Tk1, Tkt, Tma7, Tmcc2, Tmem14c, Top2a,
Tpi1, Trim10, Tspo2, Tuba1b, Tuba4a, Tubb5, Txn1, Ubac1, Ube2c, Ube2s, Uqcr11, Uqcrb, Uqcrc1, Uqcrfs1, Urod, Vcp, Vdac1, Vdac2, Xbp1, Xpo7, Ybx3, Ywhae, Ywhah, Chchd2l2

Down-regulated or lower (276):
1200015M12Rik, 3930401B19Rik, Ablim1, Actg1, Actr3, Add3, Adgre5, Ankrd44, Anxa1, Apoe, Arhgap45, Arhgdib, Arhgef1, Arhgef18, Arpc1b, Arpc2, Arpc5, Atp1b3, Bach2, BC094435, Blk, Blnk, Btg1, Btg2, Cap1,
Capg, Cbx4, Ccnl1, Ccnl2, Ccr7, Cd19, Cd2, Cd22, Cd37, Cd3d, Cd52, Cd53, Cd55, Cd72, Cd74, Cd79a, Cd79b, Cd83, Cd8b1, Clk1, Cnn2, Coro1a, Cr2, Crip1, Crlf3,
Ctsh, Ctss, Cxcr4, Cyba, Cytip, Dazap2, Ddx17, Ddx5, Dgka, Dnajb9, Dnajc7, Dock2, Dtx1, Dusp1, Dusp2, E430024C06RIK, Eef1b2, Eef2, Egr1, Eif1, Eif3f, Eif4a2, Ephx1, Erdr1x, Ero1a,
Ets1, Evl, Fam107b, Fau, Fcer2a, Flna, Fos, Foxp1, Fpr2, Gimap1, Gimap3, Gimap4, Gimap6, Gm10268, Gm10335, Gm12191, Gm12481, H3f5, Gm4076, Gm5805, Gm6402, Gmfg, Gramd1a, Grk2, H2-Aa,
H2-Ab1, H2-D1, H2-DMb2, H2-Eb1, H2-K1, H2-Oa, H2-Ob, H3f3a, Hcst, Hnrnph1, Hvcn1, Ier2, Ifi27l2a, Ifitm1, Ifitm6, Igfbp4, Igh-VJ558, Il1b, Il2rg, Il7r, Iqgap1, Itgb7, Jak1, Junb, Jund,
Klf2, Laptm5, Lck, Lcp1, Lilrb4a, Limd2, LOC100048552, LOC381765, LOC630855, LOC665506, Lsp1, Ltb, Ly6d, Ly86, Macf1, Macroh2a1, Mbnl1, Mcl1, Mndal, Ms4a1, Ms4a4b, Ms4a6b, Msn, Mycbp2, Myl12b,
Mylip, Myo1g, Napsa, Ncf4, Neat1, Npc2, Nr4a1, Pdcd4, Pfn1, Plekha2, Pou2af1, Ppdpf, Ppp1r15a, Prkcb, Ptk2b, Ptpn18, Ptpn6, Ptprc, Ptprcap, Ifi209, Rabac1, Rac2, Rap1b, Rasa3, Rassf5,
Rbm39, Rcsd1, Retreg1, Rgs2, Ripor2, Rnaset2a, Rnf167, Rpl10a, Rpl11, Rpl12, Rpl13, Rpl13a, Rpl17-ps9, Rpl18, Rpl19, Rpl21, Rpl22l1, Rpl23a, Rpl27a, Rpl34, Rpl35a, Rpl36, Rpl36a, Rpl37a, Rpl38,
Rpl39, Rpl7, Rpl9, Rplp2, Rps10, Rps11, Rps12, Rps14, Rps15, Rps15a, Rps16-ps2, Rps19, Rps20, Rps21, Rps23, Rps24, Rps25, Rps27rt, Rps28, Rps29, Rps3a1, Rps4x, Rps7, Rps8, Rps9,
S100a10, S100a6, S1pr1, S1pr4, Saraf, Sash3, Sat1, Satb1, Scd1, Selenop, Sell, Selplg, Serp1, Sf3b1, Sh3bgrl3, Shisa5, Slc44a2, Slfn2, Smad4, Smim14, Snx2, Sorl1, Spib, Srsf5, Stk10,
Stk17b, Stk38, Sun2, Swap70, Syk, Thy1, Tmem71, Tmsb10, Tmsb4x, Tnfaip3, Tnfrsf13b, Tnfrsf13c, Tpt1, Tcra, Trav9d-3, Tsc22d3, Txnip, Tyrobp, Ubc, Unc93b1, Use1, Wasf2, Xlr4c, Ypel3, Zfp36,
Zfp36l1
